CPC011 A549 24H-irbesartan-10.0
Homo sapiens, Enrichr library LINCS L1000 Chem Pert

Set type: genes differentially expressed after treatment with a drug or compound
Resource: https://clue.io/

Up-regulated or higher (73):
EHMT1, GINS2, CREBBP, TIPARP, PTPN6, PRB1, ATF7IP, CYTH1, PRCP, SLC5A6, BNC1, C11orf71, ARHGAP25, CRISP1, EDNRB, TRIM13, CAPN10, C1orf35, ALDH4A1, RASGRF1, CASP1, STXBP1, ARID5B, AMZ2, VPS26C,
DPH2, NOP14-AS1, LRP10, CUL5, CCHCR1, BMP10, HADHB, CCDC33, GGCX, HCG4B, ASIC2, CCDC59, ARFIP1, HCN2, CIB2, CLN3, CADM4, AP1M2, CEP85, APOE, BCL2, ATP2B1, ATF4, ITGB4, GULP1,
ATRX, DNAH17, DOK4, WDR26, LGI1, CCL5, DYRK1B, GLP2R, INTS3, PPIL2, ARID1A, CALM1, KCNK10, BABAM2, ADRB3, AGA, GIT2, LAP3, ELOC, DYNLL1, DNAH3, DNAJC4, ADRA2A

Down-regulated or lower (103):
ADAR, ADD3, ADGRE3, AGGF1, AKIRIN2-AS1, AKT1, ALX3, ANAPC5, ANKRA2, ANKRD12, APOA1, ATG12, BCAR3, BMAL1, BRD3OS, BTN2A2, CACNB2, CALY, CCNC, CD55, CD81, CDC16, CDHR1, CDK5R1, CELF2,
CEP76, CHML, CLINT1, CLN3, CMAS, COCH, COX7A2, CPD, CTRB2, DPF2, DTX2, EIF4EBP1, EP300, FSD1, GABPB1, GABRP, GRM4, HSD17B6, HUNK, HUS1, IDUA, IGF1R, IGFALS, IGFBP6, IGLV6-57,
IL17RC, IPO7, ITGA2B, JPT2, KCNJ12, KDM4A, KIF22, KRT10, LHCGR, MAPRE3, MARS1, MBTPS1, MLEC, MPP3, MVB12B, NCR1, NOS3, NR0B1, NR0B2, NR3C1, NRG1, PGAM1, PPIC, PRAF2, PROS1,
PRPF18, PRPF4, PTPRC, RGS9, RTN3, SCRN1, SLC27A3, SPIDR, STAMBP, SYNRG, TALDO1, TANC2, TAPBPL, TBC1D1, TGFBR2, TGM3, TRAPPC6A, UBR7, ULK2, VCL, WASHC3, XBP1, ZKSCAN4, ZNF783, ZNF79,
ZNHIT2, ZNHIT3, ZNHIT6
